Dexamethasone_NCI-H661
Homo sapiens, Harmonizome dataset Tahoe Therapeutics Tahoe 100M Perturbation Atlas

Dexamethasone perturbation in NCI-H661 cell line (Tahoe Therapeutics)

Set type: drug perturbation
Association: gene-drug perturbation associations by differential expression of gene following drug perturbation
Measurement: gene expression by RNA-seq

Increased expression (100):
- PABPC1 (poly(A) binding protein cytoplasmic 1)
- HSPD1 (heat shock protein family D (Hsp60) member 1)
- HSP90AA1 (heat shock protein 90 alpha family class A member 1)
- FKBP5 (FKBP prolyl isomerase 5)
- HSP90B1 (heat shock protein 90 beta family member 1)
- WSB1 (WD repeat and SOCS box containing 1)
- NUCKS1 (nuclear casein kinase and cyclin dependent kinase substrate 1)
- PLPP1 (phospholipid phosphatase 1)
- ARL6IP1 (ARL6 interacting reticulophagy regulator 1)
- HSP90AB1 (heat shock protein 90 alpha family class B member 1)
- PRKDC (protein kinase, DNA-activated, catalytic subunit)
- ENO1 (enolase 1)
- P4HA1 (prolyl 4-hydroxylase subunit alpha 1)
- VIM (vimentin)
- RPS6 (ribosomal protein S6)
- EIF1 (eukaryotic translation initiation factor 1)
- GNAS (GNAS complex locus)
- YWHAZ (tyrosine 3-monooxygenase/tryptophan 5-monooxygenase activation protein zeta)
- NPAS3 (neuronal PAS domain protein 3)
- H1-0 (H1.0 linker histone)
- TOP2A (DNA topoisomerase II alpha)
- OGA (O-GlcNAcase)
- PDIA6 (protein disulfide isomerase family A member 6)
- PHIP (PHIP subunit of CUL4-Ring ligase complex)
- RPS5 (ribosomal protein S5)
- HNRNPK (heterogeneous nuclear ribonucleoprotein K)
- GAPDH (glyceraldehyde-3-phosphate dehydrogenase)
- WASF2 (WASP family member 2)
- MDK (midkine)
- PTMA (prothymosin alpha)
- CAP1 (cyclase associated actin cytoskeleton regulatory protein 1)
- ACTR2 (actin related protein 2)
- SET (SET nuclear proto-oncogene)
- SUPT5H (SPT5 homolog, DSIF elongation factor subunit)
- YWHAE (tyrosine 3-monooxygenase/tryptophan 5-monooxygenase activation protein epsilon)
- RPS12 (ribosomal protein S12)
- TPT1 (tumor protein, translationally-controlled 1)
- APLP2 (amyloid beta precursor like protein 2)
- SF3B2 (splicing factor 3b subunit 2)
- GARS1 (glycyl-tRNA synthetase 1)
- DNAJC5 (DnaJ heat shock protein family (Hsp40) member C5)
- RPS16 (ribosomal protein S16)
- TPX2 (TPX2 microtubule nucleation factor)
- GREB1L (GREB1 like retinoic acid receptor coactivator)
- YWHAB (tyrosine 3-monooxygenase/tryptophan 5-monooxygenase activation protein beta)
- ST13 (ST13 Hsp70 interacting protein)
- ACSL3 (acyl-CoA synthetase long chain family member 3)
- EMP1 (epithelial membrane protein 1)
- RSL1D1 (ribosomal L1 domain containing 1)
- RPL7 (ribosomal protein L7)
- ATRX (ATRX chromatin remodeler)
- PCDH9 (protocadherin 9)
- ITGB1 (integrin subunit beta 1)
- POLR2B (RNA polymerase II subunit B)
- SEPTIN7 (septin 7)
- BMPR2 (bone morphogenetic protein receptor type 2)
- PCDH7 (protocadherin 7)
- SKIC3 (SKI3 subunit of superkiller complex)
- RPL36A (ribosomal protein L36a)
- RPS8 (ribosomal protein S8)
- TENM2 (teneurin transmembrane protein 2)
- NSUN6 (NOP2/Sun RNA methyltransferase 6)
- RPS2 (ribosomal protein S2)
- ZFP36L1 (ZFP36 like 1 zinc finger CCCH-type)
- RACK1 (receptor for activated C kinase 1)
- BRDT (bromodomain testis associated)
- STAT3 (signal transducer and activator of transcription 3)
- PGK1 (phosphoglycerate kinase 1)
- AKAP12 (A-kinase anchoring protein 12)
- SSBP2 (single stranded DNA binding protein 2)
- POU3F2 (POU class 3 homeobox 2)
- ACTG1 (actin gamma 1)
- SRSF11 (serine and arginine rich splicing factor 11)
- RPLP1 (ribosomal protein lateral stalk subunit P1)
- YY1 (YY1 transcription factor)
- HTATSF1 (HIV-1 Tat specific factor 1)
- PSMA7 (proteasome 20S subunit alpha 7)
- SPTBN1 (spectrin beta, non-erythrocytic 1)
- SPTSSA (serine palmitoyltransferase small subunit A)
- PA2G4 (proliferation-associated 2G4)
- TPM4 (tropomyosin 4)
- KHSRP (KH-type splicing regulatory protein)
- ZMYND8 (zinc finger MYND-type containing 8)
- TCEA1 (transcription elongation factor A1)
- DSTN (destrin, actin depolymerizing factor)
- MARCKS (myristoylated alanine rich protein kinase C substrate)
- RAP1B (RAP1B, member of RAS oncogene family)
- CALR (calreticulin)
- RPL36 (ribosomal protein L36)
- TUBA1B (tubulin alpha 1b)
- SLC25A5 (solute carrier family 25 member 5)
- SSR3 (signal sequence receptor subunit 3)
- STAG2 (STAG2 cohesin complex component)
- BZW1 (basic leucine zipper and W2 domains 1)
- ARHGAP12 (Rho GTPase activating protein 12)
- RPL35A (ribosomal protein L35a)
- RAPGEF2 (Rap guanine nucleotide exchange factor 2)
- NUSAP1 (nucleolar and spindle associated protein 1)
- PRRC2B (proline rich coiled-coil 2B)
- RPL37 (ribosomal protein L37)

Decreased expression (100):
SPAG9, CTNNA2, HDAC9, COL5A2, PRKD1, SEMA3C, HS3ST5, COL11A1, PARD3B, HCN1, CDH10, HYCC1, FNDC3B, SAMD4A, TRIO, ZFAND3, ZC3HAV1, NRG1, FNDC3A, TSC22D2, SMYD3, CADM2, RASAL2, APP, HMGA2,
POLR2A, GSE1, DSCAM, RIGI, SEMA3A, MEIS2, ADGRL3, WDR26, CDH6, UBE3A, GNB1, SLC2A13, CTNNA3, FNIP1, BCLAF1, CRY1, MTHFD1L, TTC28, FOXP2, KMT2C, CABLES1, PDGFC, ATXN1, MAN1A2, ICE1,
ELOVL5, PLEKHB2, TRPS1, B4GALT5, SUCO, TFRC, NFKBIA, AFF1, ANKRD17, TBL1X, TAPBP, FOXK1, ARHGEF4, HERC5, FBXO11, BTBD9, USP25, ACAP2, CCDC138, PGAP1, MAP4K4, PHLPP1, TOR1AIP2, CDC42BPA, AEBP2,
TGFB2, HIVEP1, CSMD3, CSRNP3, TMTC2, UPP1, SVIL, SEMA3D, ZC3H12B, RIMS2, EIF4G2, CAMKMT, ZNF638, FGF13, ACTR3, METAP2, OASL, TAS2R14, EXOC2, UBE2D3, DICER1, COG6, MTCL1, CHD7, IPO7
